# HOXB9

Organism: Homo sapiens
Source: CM4AI KOLF21J CRISPRi Gene Perturbation Atlas, Harmonizome

Up-regulated genes (226):
RSPH10B2, GPR26, TMEM121, NPAP1, NANOS3, IFNK, ORM1, LANCL3, CAPS, ZHX3, CLEC20A, NPIPB13, RHCG, KRT17, FBXO15, SPMIP10, KCNT1, NPAS4, SLC30A2, CCDC27, GAGE10, SGSM1, GPR183, SPATA31G1, RNF133,
STMN4, NCOA2, CX3CL1, ETFBKMT, LOC124909439, CDH19, HTR3E, NME5, CDCP2, CCDC9B, EFCC1, FCMR, LTA, IL12RB1, ACTL10, SPINT4, H2AX, ZNF382, PSKH2, KCP, MISP3, KLRF1, TIMM9, TMEM270, DMTN,
CASP4, SLC7A9, CDKN2C, NTRK1, NPC1L1, CARD10, ART5, C10orf53, GLP2R, FAM107A, IZUMO3, MRPS6, PPP2R5C, TRPV6, HBM, CEACAM21, DCAF4L1, ZNF879, KLRK1, OSGIN1, HLF, OXT, UNC93A, OR2A25, DHRS9,
ARHGEF38, FMR1NB, ERICH3, VEGFD, PSD2, TSPYL4, MANSC4, RPSA, PCDH12, GJA10, OR56A1, DERPC, ZFYVE26, UROC1, ANGPTL4, RAB40AL, FGD2, NCCRP1, LCN12, CLEC1A, CXCR6, ARMS2, CENPM, AGRP, ARL6IP1,
FOXD4, MROH5, GCM2, OR2A5, RFX1, DLK2, HAPLN2, HTR2A, SPAG6, BCL2L15, TMPPE, DRD4, C7orf33, C5AR2, FUT6, RANBP3L, GLRA3, TRARG1, ZNF534, JCHAIN, HSF2BP, DEPP1, PCDHGB2, ZNF606, MSX2,
PSMB2, ADGRB3, KCND2, POU4F1, PAGE4, CHRM4, KLF2, SH3TC1, SLC46A2, TSPAN8, MYBPHL, ATP5F1D, DENND6A, MPO, GPR61, FGF10, SERPINB8, LRTM2, WDR87, SLC6A12, THEMIS, LGALS12, SPDYC, XPNPEP2, ADCY4,
TMEM182, TYR, PKDREJ, ASB9, CROCC2, S100A6, ATP6V1B2, PTGFR, CXCR2, HMX3, FAH, PRR4, GORAB, ERMN, TNS1, AZGP1, CD8A, DIRAS1, TMPRSS15, CRYBA1, CDK17, BBC3, TPSD1, ALOX15, ATP5MGL,
IRX5, NEDD4, SOHLH1, CIMIP1, LRRC70, ITLN1, EZHIP, WDR27, FCRLB, GALNT16, IL2RA, FABP9, GJB5, OR52E5, TBX4, EFCAB11, CCL27, OPRL1, CTSF, SPAG8, KRTAP10-2, CYP4Z1, ARL5C, SAMD7, CATSPER3,
PRSS57, MAFG, SERPINA5, AIPL1, ODAPH, TAF7L, FAM149B1, TBXA2R, VSTM2L, HES6, ERP27, LHX5, GNRHR, NTRK2, ZNF32, TLR6, SLC10A5, SPATA31H1, DMGDH, TTLL2, ERVW-1, HMGB4, CHST5, SLC2A4, UBE2D4,
TLDC2
